CPC020 PC3 6H-mefloquine-10.0
Homo sapiens, Enrichr library LINCS L1000 Chem Pert

Set type: genes differentially expressed after treatment with a drug or compound
Resource: https://clue.io/

Up-regulated or higher (18):
ALDOB, ATP2B3, IGF1R, CEP97, HOXD9, PTK2B, BCL10, AOX1, FH, ARID4B, ARHGAP12, ASPN, CASKIN2, DTL, CLCNKB, FN1, POLD4, DHRS12

Down-regulated or lower (22):
ABHD2, ADCK2, API5, ASAP2, B4GALT7, BBS4, BCL6, BLTP1, BZW1, CENPS, CEP135, CREBL2, DCAF6, FUT1, GRN, KIAA0509, LDAH, LOC644450, NOP14-AS1, PLEKHH3, PPIL2, PRCP
